Set: 3hr allyl alcohol
Species: Rattus norvegicus
Database: Enrichr library TG GATES 2020
Set type: genes differentially expressed in rat or human cells and tissues after a compound
Resource: https://toxico.nibiohn.go.jp/english/

Genes (43):
- Acmsd (aminocarboxymuconate semialdehyde decarboxylase)
- Acot3 (acyl-CoA thioesterase 3)
- Acot4 (acyl-CoA thioesterase 4)
- Adipor2 (adiponectin receptor 2)
- Caprin2 (caprin family member 2)
- Ccn2 (cellular communication network factor 2)
- Ccnd1 (cyclin D1)
- Ccnl2 (cyclin L2)
- Cep70 (centrosomal protein 70)
- Cfd (complement factor D)
- Clca2 (chloride channel accessory 2)
- Coq10b (coenzyme Q10B)
- Cyp26a1 (cytochrome P450, family 26, subfamily a, polypeptide 1)
- Edem1 (ER degradation enhancing alpha-mannosidase like protein 1)
- Eogt (EGF domain specific O-linked N-acetylglucosamine transferase)
- Fgl2 (fibrinogen-like 2)
- Gstt3 (glutathione S-transferase, theta 3)
- Gucy1b2 (guanylate cyclase 1 soluble subunit beta 2)
- Hamp (hepcidin antimicrobial peptide)
- Hdhd3 (haloacid dehalogenase-like hydrolase domain containing 3)
- Hmox1 (heme oxygenase 1)
- Hsd17b6 (hydroxysteroid (17-beta) dehydrogenase 6)
- Igfbp2 (insulin-like growth factor binding protein 2)
- Itpr1 (inositol 1,4,5-trisphosphate receptor, type 1)
- Leng8 (leukocyte receptor cluster member 8)
- LOC100909739 (uncharacterized LOC100909739)
- LOC102555400
- Nectin2 (nectin cell adhesion molecule 2)
- Nfe2 (nuclear factor, erythroid 2)
- Nfkbiz (NFKB inhibitor zeta)
- Npffr2 (neuropeptide FF receptor 2)
- Nrep (neuronal regeneration related protein)
- Prps2 (phosphoribosyl pyrophosphate synthetase 2)
- Rtn4ip1 (reticulon 4 interacting protein 1)
- Scrn1 (secernin 1)
- Sephs2 (selenophosphate synthetase 2)
- Serpina7 (serpin family A member 7)
- Sgpl1 (sphingosine-1-phosphate lyase 1)
- Sirt3 (sirtuin 3)
- Slc5a3 (solute carrier family 5 member 3)
- Sptbn2 (spectrin, beta, non-erythrocytic 2)
- Tmem248 (transmembrane protein 248)
- Tmem263 (transmembrane protein 263)
